# CARMIL2

Organism: Homo sapiens
Source: CM4AI KOLF21J CRISPRi Gene Perturbation Atlas, Harmonizome

Up-regulated genes (211):
ACKR2, ADAD2, ADAMTSL2, ADGRE3, ANGPTL5, ARF6, ARL14EPL, ARL16, ARSH, ATOH8, ATP6V0B, BARHL1, BNC1, BOLA2, C14orf39, C17orf107, C17orf113, C19orf67, C1GALT1C1L, C9orf152, C9orf57, CABP4, CACNG1, CAMK2B, CCDC27,
CCDC88A, CCER2, CCNA1, CCNB3, CD6, CDH17, CFAP65, CFB, CHRDL2, CHST5, COMMD8, CORO6, CR1, CRTAP, CSDC2, CXorf58, CXorf65, CYP2A6, DDI1, DDX59, DLG3, DLK2, DMRTB1, DNAH12, DNAJB13,
EFCAB9, ELN, ENDOV, ERCC6, F11, FAM135B, FAM153A, FAM209A, FAM240A, FATE1, FBXO47, FGL2, FH, FITM1, FKBP1C, FNDC8, GALNT9, GARIN1A, GDA, GJB4, GLIPR2, GLOD5, GPD1, GPR83, GRHL3,
GRK6, GSC, GSDMA, GSG1L2, GSTT2B, HASPIN, HAUS4, HMGCR, HMGCS2, HSF2BP, IDH3G, IFIT1B, IL9R, IZUMO3, KCNA2, KCNA5, KCNE5, KCNF1, KCNJ9, KCNT1, KCNV1, KHDC3L, KIAA1755, KIFC2, KMT2C,
KRT17, KYAT1, LMNTD1, LPA, LPAR6, LTAP1, LTB4R2, MAGEA2B, MAMLD1, MAP7D2, MBLAC1, MCHR1, MGAT4D, MLN, MMEL1, MMRN1, MPV17L2, MRC1, MUC20, MYF6, MYMK, MYOC, NAA20, NACA2, NANOS2,
NAT2, NPIPA8, NPIPB8, NR4A3, NRGN, NRSN1, NUDT3, OR13G1, OR2H1, OR2J3, OR52H1, OR6B1, OR8B3, OSBPL3, OSTN, PADI1, PAGE4, PAPOLB, PDYN, PHACTR3, PITX2, PLA1A, PNPLA1, POLR2B, PPP1R14C,
PRELP, PRR4, PRSS54, PRSS55, PSMB5, PSMC4, PTCRA, PTGER3, RAD51AP2, RARS2, RNF227, SAMD7, SBK3, SCAND3, SCG2, SCGB1A1, SCN2B, SEC22B, SEMA3D, SERTAD1, SFT2D1, SIGLEC15, SLC22A14, SLC23A3, SLC25A19,
SLC39A5, SLC6A4, SLC7A9, SMIM23, SMIM32, SMPD1, SNRPG, SPATA12, SPDYC, SPINK13, SPRN, SSTR5, ST3GAL4, SUMO4, TAF9B, TFF2, TFPI, THEMIS, TMEM176A, TMEM255A, TMPPE, TMPRSS11E, TNNI2, TOR3A, TPPP,
TRAPPC8, TRPC6, TTBK1, TTC9B, UQCRC2, VPS37D, WFDC13, WFDC8, XPNPEP2, ZC3H12D, ZSCAN22
